# pirinixic acid-487

Organism: Homo sapiens
Source: Harmonizome dataset CMAP Signatures of Differentially Expressed Genes for Small Molecules
Set type: small molecule perturbation
Association: gene-small molecule associations by differential expression of gene following small molecule perturbation
Measurement: gene expression by microarray

Increased expression (99):
ADM2, AGRN, ALOX12P2, AMFR, ASCL1, CACNA1I, CAMSAP2, CASP10, CAV3, CCDC85C, CCL18, CD2AP, CD6, CDC42, CES3, CHRNA3, CIB2, CRYAB, CSN2, DLEC1, DOC2B, DRP2, DUSP22, ENPP1, FLNC,
GAL3ST4, GFOD2, GPRASP3, GRIK5, GRIN2C, GRIP2, GSK3A, HIVEP2, HSPB7, IFI35, IGHMBP2, IL16, IL7R, KLHL25, LILRA2, LINC00574, LTBP4, LY6G6D, MACIR, MAPK8, MBD2, MEP1B, MNMIP1, MOB3B, MS4A6A,
MXD4, MXRA5, MYL10, NDRG2, OCLM, OR10H3, PAX8, PDGFB, PIK3CD, PIK3IP1, PIP, PKNOX2, POU5F1B, PPP2R1B, PRB1, PSG9, PTPN7, PVRIG, PWP2, RARG, RNASEL, RPLP2, SCNN1A, SERPINA6, SIX6,
SLC10A1, SLC25A14, SLC25A4, SLC5A5, SMO, SPDEF, SPINK4, SSX3, SYDE1, SYNGR1, TBL2, TCF3, TCP11L1, TINAGL1, TMPRSS5, TNKS, TP63, TPSB2, TSHZ2, TWF1, VEZT, WSCD1, ZMYND10, ZNF35

Decreased expression (99):
ABT1, AGBL5, ALKBH4, AP1G2, ASB6, AXIN1, BCAS4, BRIX1, BSCL2, CASP3, CDR2L, CERT1, CHN1, CIC, CLCA1, CMAS, CNTN1, COMMD10, COPS7B, CRLF3, CROT, CWF19L1, DAPP1, DENND4C, DGCR2,
DPEP1, ENTREP3, EPS8, EXOC6B, FASTKD3, FKBP10, FOSL1, FOXD1, GABRR2, GMEB1, GP9, GREB1L, GTF2H4, GUCA1B, GUSBP3, HMG20A, ID3, IL15RA, INPP5E, JAM3, JOSD1, KIF5A, KLHL28, KREMEN2, LGMN,
LOC440792, MON1B, MRPL19, MT4, MTERF4, MTR, MYOC, NABP2, NADSYN1, NCS1, NNAT, NRSN2, NUDT15, OR7E47P, PEX13, PIK3C2B, PLCD1, PLGRKT, PLIN3, POLD4, PPM1E, PRDM14, PRND, PRPF39, PRPH2,
QTRT1, RAD54L, RANBP6, RASSF1, RNF11, RNF141, RPAP3, SEZ6L2, SLC10A3, SMU1, ST6GALNAC2, TEX13B, TKFC, TNFSF18, TOE1, TRAPPC14, TRMT11, TTI1, UQCC1, VWA1, ZBED1, ZFP36, ZNF16, ZNF586
